Organism: Homo sapiens
Source: Harmonizome dataset NIBR DRUG-seq U2OS MoA Box Gene Expression Profiles
Set type: drug perturbation
Association: gene-drug perturbation associations by differential expression of gene following drug perturbation
Measurement: gene expression by RNA-seq

Increased expression (2):
CNTNAP5, ZNF385C

Decreased expression (4):
- TAGLN (transgelin)
- EDN2 (endothelin 2)
- PDLIM1 (PDZ and LIM domain 1)
- LOXL4 (lysyl oxidase like 4)

Gene list: AC-35-JA42_1uM
Dose=1uM, Terbutaline, beta2-Adrenoceptor Agonists targeting ADRB2 (Novartis, 5403)
Link: https://pubchem.ncbi.nlm.nih.gov/compound/5403
